piperidolate-6129
Homo sapiens, Harmonizome dataset CMAP Signatures of Differentially Expressed Genes for Small Molecules

Set type: small molecule perturbation
Association: gene-small molecule associations by differential expression of gene following small molecule perturbation
Measurement: gene expression by microarray

Increased expression (99):
ABCA2, ABCA7, ACTG2, ADCK2, ADGRB1, ADGRG2, APOE, ARHGAP26, BAZ2A, CACNG4, CCDC57, CD6, CDC42BPA, CHRNA4, CNKSR2, CRYGD, CSRP2, DEFA5, DNAI2, DOP1A, DRD2, DUSP7, EFNA5, ENPP1, ENTPD2,
ENTPD7, EPHB2, EPS8L1, EXPH5, EXTL3, FAAH, FGF22, H6PD, HAND2-AS1, HLA-DOA, HOXA11, HOXB6, HSD3B1, IDS, IGFALS, INHBA, IQSEC1, ITGA8, ITPK1, KCNC2, KCNN1, KDR, LAMC3, MED31, MGAT3,
MMP13, MOG, MYL11, NCLN, NFATC1, NOTCH3, NRCAM, NRL, PAPOLG, PCDH11Y, PDCD6, PDE4A, PER3, PHC3, PKNOX2, PKP1, PLCD1, PLEKHF1, PML, PPP2R5B, PRKACG, RAD21L1, RASGRP2, RBM34, RBPMS,
RECQL5, RNF40, RRBP1, RUNX1T1, RXRB, SAFB, SEMG2, SH3GLB2, SLC1A3, SLC28A1, SLC45A2, SLCO2B1, SNCG, SOX10, SPAG16, SPINK4, SPRR1B, SPTLC3, TMCC1, TNFRSF25, TRPC1, TTC38, VSNL1, ZXDB

Decreased expression (94):
- ACVR2A (activin A receptor type 2A)
- ALG12 (ALG12 alpha-1,6-mannosyltransferase)
- AOPEP (aminopeptidase O (putative))
- ARSB (arylsulfatase B)
- BBC3 (BCL2 binding component 3)
- BGLAP (bone gamma-carboxyglutamate protein)
- C14orf93 (chromosome 14 open reading frame 93)
- C22orf46P (chromosome 22 open reading frame 46, pseudogene)
- CDADC1 (cytidine and dCMP deaminase domain containing 1)
- CDKAL1 (CDKAL1 threonylcarbamoyladenosine tRNA methylthiotransferase)
- CHMP6 (charged multivesicular body protein 6)
- CHMP7 (charged multivesicular body protein 7)
- CORT (cortistatin)
- CRABP2 (cellular retinoic acid binding protein 2)
- CRIP1 (cysteine rich protein 1)
- CRYL1 (crystallin lambda 1)
- DEPDC5 (DEP domain containing 5, GATOR1 subcomplex subunit)
- DHX57 (DExH-box helicase 57)
- DLST (dihydrolipoamide S-succinyltransferase)
- DNAL4 (dynein axonemal light chain 4)
- DNMBP (dynamin binding protein)
- ELP6 (elongator acetyltransferase complex subunit 6)
- ENO2 (enolase 2)
- ERO1B (endoplasmic reticulum oxidoreductase 1 beta)
- EYA3 (EYA transcriptional coactivator and phosphatase 3)
- GPR85 (G protein-coupled receptor 85)
- GSPT2 (G1 to S phase transition 2)
- GUSBP3 (GUSB pseudogene 3)
- H2BC15 (H2B clustered histone 15)
- HIRA (histone cell cycle regulator)
- HNRNPA3P1 (heterogeneous nuclear ribonucleoprotein A3 pseudogene 1)
- HPSE (heparanase)
- IFIT3 (interferon induced protein with tetratricopeptide repeats 3)
- INCENP (inner centromere protein)
- INHBE (inhibin subunit beta E)
- INO80D (INO80 complex subunit D)
- KIFC1 (kinesin family member C1)
- KMT5A (lysine methyltransferase 5A)
- LIN7A (lin-7 cell polarity scaffold A)
- LOC390998
- LRCH1 (leucine rich repeats and calponin homology domain containing 1)
- LRRC37A3 (leucine rich repeat containing 37 member A3)
- LSM14B (LSM family member 14B)
- MAP6D1 (MAP6 domain containing 1)
- MKS1 (MKS transition zone complex subunit 1)
- NCKAP1L (NCK associated protein 1 like)
- NEAT1 (nuclear paraspeckle assembly transcript 1)
- NPFFR1 (neuropeptide FF receptor 1)
- NPIPB3 (nuclear pore complex interacting protein family member B3)
- OMG (oligodendrocyte myelin glycoprotein)
- PCDHGB5 (protocadherin gamma subfamily B, 5)
- PGGT1B (protein geranylgeranyltransferase type I subunit beta)
- PLA2G7 (phospholipase A2 group VII)
- PLCB3 (phospholipase C beta 3)
- PRKCZ (protein kinase C zeta)
- RAB23 (RAB23, member RAS oncogene family)
- RAC3 (Rac family small GTPase 3)
- RASAL1 (RAS protein activator like 1)
- RNF121 (ring finger protein 121)
- RNF122 (ring finger protein 122)
- RPL23AP32 (ribosomal protein L23a pseudogene 32)
- RSPH14 (radial spoke head 14 homolog)
- RTL10 (retrotransposon Gag like 10)
- RTL8A (retrotransposon Gag like 8A)
- SCAI (suppressor of cancer cell invasion)
- SIRAL2 (SIR2 antiphage like 2)
- SMG1 (SMG1 nonsense mediated mRNA decay associated PI3K related kinase)
- SMPD2 (sphingomyelin phosphodiesterase 2)
- SNRPN (small nuclear ribonucleoprotein polypeptide N)
- SPATA1 (spermatogenesis associated 1)
- STK16 (serine/threonine kinase 16)
- STK25 (serine/threonine kinase 25)
- SUZ12P1 (SUZ12 pseudogene 1)
- SYNC (syncoilin, intermediate filament protein)
- TAOK1 (TAO kinase 1)
- TAS2R10 (taste 2 receptor member 10)
- TEP1 (telomerase associated protein 1)
- TGFBR1 (transforming growth factor beta receptor 1)
- TLR8 (toll like receptor 8)
- TMBIM1 (transmembrane BAX inhibitor motif containing 1)
- TRIM58 (tripartite motif containing 58)
- TSPAN13 (tetraspanin 13)
- TWSG1 (twisted gastrulation BMP signaling modulator 1)
- TXLNG (taxilin gamma)
- UBQLN4 (ubiquilin 4)
- UPB1 (beta-ureidopropionase 1)
- WASF3 (WASP family member 3)
- WDR76 (WD repeat domain 76)
- YY2 (YY2 transcription factor)
- ZNF10 (zinc finger protein 10)
- ZNF137P (zinc finger protein 137, pseudogene)
- ZNF155 (zinc finger protein 155)
- ZNF197 (zinc finger protein 197)
- ZNF37BP (zinc finger protein 37B, pseudogene)
